# Tonabersat

Organism: Homo sapiens
Source: Enrichr library LINCS L1000 Chem Pert Consensus Sigs
Set type: genes differentially expressed after treatment with a drug or compound
Resource: https://maayanlab.cloud/sigcom-lincs/#/Download

Up-regulated or higher (248):
A2M, ACTA2, ACTB, ADD3, ADM, AFP, AGPS, AGR2, AGT, AHSG, AK4, AKAP12, AKAP7, AKIRIN1, AKR1B10, ALB, ALOX5AP, ANXA1, AP2B1, APOA1, APOA2, APOC3, APOE, APOO, ARG1,
ARID5B, ARPP19, ATP5F1C, ATP6V1F, BAMBI, BCL11B, BCL3, C1QBP, CAPRIN1, CAPZA2, CCL20, CCNG1, CD14, CD163, CD248, CD59, CD93, CD96, CDH1, CEACAM6, CFI, CHEK1, CHIC2, CHPT1, CIAO3,
CLCN3, CLDN10, CLDN8, CLEC2B, CLU, CNN3, COG5, COL15A1, COL2A1, COL3A1, COL5A2, COX7A2, COX7B, COXFA4L2, CP, CST7, CSTB, CXCL2, CXCL3, CXCL8, CYTL1, DCN, DEFB1, DEFB4A, DEPP1,
DLK1, DPH2, DPH5, DRC9, E2F2, ECI2, EIF2S3, EIF5A, EMP1, ENO1, EPCAM, ERAP2, F3, FAM162A, FCGBP, FGB, FGG, FPR1, GLTP, GLUL, GM2A, GMDS, GNA15, GNAI1, GPC3,
GPI, GPM6B, GPR171, GPX2, GSTO1, GYPC, GZMB, HIGD1A, HOMER1, HOPX, HSP90AA1, HSP90AB1, HSPA1A, HSPA2, HSPA8, HSPD1, IGF2BP3, IGFBP1, IKZF1, IL2RG, IL32, IQGAP2, ITGAE, ITIH2, ITK,
ITM2A, KRT1, KRT15, KRT16, LANCL1, LCN2, LDHA, LEFTY1, LHFPL6, LMO4, LRRC17, LSM1, LUM, LY6D, MAFB, MAGEA12, MAGEA3, MAGEA6, MARCKS, MGP, MGST3, MIF, MMD, MMP9, MSX1,
MXI1, MXRA7, MYL12B, MYLK, NDUFB5, NDUFV2, NHERF1, NQO2, NSA2, OXA1L, PCOLCE, PCOLCE2, PDGFRA, PDZK1IP1, PEG3, PERP, PHB2, PHLDA1, PI3, PIR, PLBD1, PLPBP, PLS3, PLTP, PNKP,
PPA1, PPIH, PRDX4, PRKACB, PRKCH, PSMB1, PSMD11, PSMD2, PSMD4, RBM3, RBP4, RCAN1, REEP5, RELB, RGS5, RIMS3, RMND1, RNASET2, RPA3, RPS26, RPS5, RRS1, S100A12, S100A7, S100A9,
S100B, SELENOP, SERPINA1, SERPINA3, SERPINA5, SERPINB1, SERPINB3, SERPINB4, SKAP2, SLA, SLC2A1, SMYD2, SNRPD2, SNX3, SOD2, SPINK1, SPP1, SPRR2B, SRPX2, STEAP1, TDO2, TF, TFPI, TFRC, TGIF1,
TM4SF1, TMEM135, TMEM14A, TMEM176A, TMT1A, TOX3, TSC22D1, TSPAN8, TUBB, TUBB2A, TUBB2B, UAP1, UBE2E3, UCHL1, UGP2, VPS35, VSIG4, VWF, WFDC1, WSB2, YWHAZ, ZNF207, ZNF586

Down-regulated or lower (244):
SPRY4, IRF8, FCHSD2, CKM, SPINT1, EDEM1, TENT4A, FRY, NUSAP1, SLC75A1, CCP110, COMP, DNAJC12, CIT, OAS3, PAX5, TST, TNNT1, LGALS1, ALCAM, NPTX2, FCER1A, IFIT2, FGD6, AMOTL2,
CALCRL, PIEZO1, DPP4, CHAC1, SDC1, TDRD7, TRIB3, TRAPPC3, SLC4A2, IFIH1, KCNN3, ARHGEF10, AMIGO2, SMTN, CLIC5, TBC1D9, SCUBE2, PCP4, IPO13, FHL1, ABCC10, COQ8A, SPAG1, PPP1R13B, TTN,
TGFBI, MICAL3, SLCO2A1, PRSS8, TFPI2, CDC42EP3, IFIT3, NANS, PCGF2, OBSL1, PSIP1, CYP4B1, KCNN2, KRT7, HOMER3, SLC7A1, KRT8, EXT1, IL11RA, SLC47A1, SEMA3F, SYT1, SPOCK1, TMPRSS3, SIK1,
PTGS2, MBOAT7, RERE, RNF43, TIMP3, LONP1, FUT1, POU2AF1, AKR7A2, ZDHHC11, AOPEP, PDLIM5, DHCR24, PAFAH1B1, NBL1, ENO3, CXCL10, MYL2, L1CAM, MSMB, PTPN3, MB, TIMM9, JCHAIN, FAM110B,
SQLE, STAP2, LAMP3, NVL, SNAP25, VPREB3, ARNT2, TGFA, PDLIM7, LAP3, AGRN, CXCL11, ZFPM2, GRINA, CHGB, NR4A2, GNE, TSPYL5, RXRA, CR2, ALOX5, PLXNB2, CD40, SLC52A2, HSD17B6,
CDKN1C, RNH1, MEIS2, RSAD2, MRPS16, MYL1, EIF1AY, IFIT1, SLC43A3, ABCC4, MX1, CTSH, PLEKHF2, SLC12A2, NOTCH1, PRKCZ, MLPH, NIT1, TM6SF1, DACH1, MEF2C, REG1B, CLIP2, LY6E, REEP1,
GPC4, BST2, CEBPA, KLHL41, PLXNC1, IRS2, CDH13, ISG15, KCNJ15, CYP1B1, CPSF1, WWC1, KCNK3, TNNI2, SLC20A1, FUT9, PAN2, FBN2, SLC1A1, TIMP1, FBP1, NCAM1, MYBPC1, HNRNPH3, SHB,
CD37, WSB1, GPAA1, PTP4A3, ZBTB18, CFD, PYROXD1, DEGS1, NXN, ACTA1, CUTA, SCRIB, DNMT1, UBAP2, RASGRP3, ACTC1, EHD2, PLXNA2, SCAF4, PCDH9, PFKM, LPCAT1, PAX6, CXCL9, RTN2,
MYH2, AQP3, CBFA2T3, ADCY1, SLC7A5, IFI44L, MYOT, SOCS2, PXN, LAT2, NBEA, FKBP4, GREM1, IRF9, EFNB2, DERL1, CTBP2, IFI6, CELSR1, MFAP5, CD44, MAOA, RPS4Y1, PPL, BLNK,
SEL1L3, BANK1, ROCK2, RTN1, TCF7L1, CREB1, COL4A3, CD320, TNFAIP8, ABCC5, DES, NFKB2, LDOC1, LRIG1, SAMD4A, PUF60, RAMP3, PLAU, TM7SF2
